# BRD-K83049611

Organism: Homo sapiens
Source: Harmonizome dataset LINCS L1000 CMAP Chemical Perturbation Consensus Signatures
Set type: small molecule perturbation
Association: gene-small molecule associations by differential expression of gene following small molecule perturbation
Measurement: gene expression by L1000 assay

Increased expression (236):
TNNI1 ACHE TMEM14A MYL11 SARDH NTRK1 GFOD1 FXYD1 ACTN3 C19orf53 PRIM2 TES H1-4 KLHL41 MYBPC2 RBFOX1 SRPK3 RTN2 SULT4A1 MYH3 PRR15L CAV3 HOXA4 TNNC2 CYP2J2
GTF2A1 ANKRD2 TYROBP MRPS15 CALD1 PLS3 PACC1 NDUFA7 SNAP29 NDUFA8 EMILIN1 ADSL CPN2 RGS19 SLC27A5 ACTN2 DPM1 MTERF3 AGXT VAMP5 F10 MYH8 RNASEH2A MEST EXOSC5
HSD17B6 MYBPC1 APOBEC2 CPNE6 NGFR DSCC1 ISG15 APOC2 IFI6 GID8 SDS RPP40 SUCLG1 IFIT1 KHK CYP27A1 MRPL22 CPB2 ADH5 TH PDLIM3 GET3 ATP2A1 CUL2 GUK1
MRPL39 LSM12 ACTA1 FTCD TTC1 NDUFB6 DCHS1 ITM2C DES MYOT ORM1 MYOG OSTF1 MYOZ2 GLT8D2 MRPS22 DYSF MAP7D3 GNG3 LRTM1 PXMP4 ANGPT4 TNNI2 FRMPD1 CADM3
CALB2 TFR2 PLG PRPH BORCS8 ZNF345 CKS2 SMPX SIRT4 KMT5A NOVA2 SKP2 SNRPD2 PYGM NAALADL1 CWF19L1 CASQ2 TIMM10 MEG3 CALY TXNL4B SYN3 DFFA SOX15 VASP
AK2 MRPL35 GPN3 SPIB ISL1 WDR70 RYR1 C8G A1CF THY1 GDAP1 PTPRCAP LDB3 XPNPEP3 ATG3 SLC17A6 CLN5 MCAM TNNT2 FAU SNRNP25 NRG1 CD300A HAAO ACTR5
GRB2 SERPINF1 MTSS2 TPM3 ATP5MC3 MDH1 AVPR2 SLC22A11 CD48 CRADD ATP8A2 CA5A SEM1 TEX13A ITIH1 PRDM12 CSRP3 ELOC CDH11 PSPN FCN2 LZTS1 H2AC18 ZC3H15 CNTNAP2
REEP1 FST SLC17A4 MYF5 CA7 POU4F3 AUNIP SOSTDC1 AP3S1 IL17B CYP4F2 RABEPK DNAJB5 ZNF385D BAAT DPF3 GNAO1 SLC2A2 FFAR3 IGFALS USP13 PPFIA3 CRHBP SEPTIN4 STARD13
UCHL3 CHRNA1 SPTB FZD9 ARPP21 ACTG2 UFM1 LOC730101 MAT1A CKM NTF3 KLK5 FGF14 ADH1A ACYP1 HGF SMU1 SPARC P2RX6 CD300C DNAH17 NR1H2 ATP1A3 SLC17A1 TAGLN3
SPINK2 GZMM PFDN6 HEYL AOAH MYBPH PAM16 GNB1L HSPB3 TBCA AKR7A3

Decreased expression (238):
RBM6 BAZ2B MAN2C1 HNRNPDL DENND4B SETD4 WDR6 CTCF ZNF318 GATAD1 PKD2 CLASRP LMF1 AP1G2 MAP3K4 CX3CL1 ZBTB40 SGSM2 DNAJB12 BHLHE40 LRCH3 CEP68 SCMH1 PCNX2 STX4
ME3 EPOR XPO6 HIF1A JADE1 PHC1 RBM47 UBE2Z ZNF282 MCM9 PTBP1 CRTAP LY75 TRIB1 CCPG1 SLC9A8 PLXNB1 ALG13 CCNI METTL25B PHF10 SLC37A1 SETD5 OFD1 GPRC5B
PIM1 LUC7L SSRP1 IQCE TCF25 SNX13 RBM23 MNT NUDT4 ARHGEF2 NUCKS1 KYNU GOSR1 AHI1 SETD1A SRRM2 GCNT3 ABCF1 VPS9D1 E2F3 SLC24A1 ZNF112 MLYCD CHD8 RUFY1
NKTR KHNYN ARID5B POU6F1 CCNO NCOA1 DROSHA SYNRG MRTFB TP53BP1 AGO1 ENTPD4 ZNF84 SETD1B FHIP2B NEIL1 AREL1 KIF2A CTPS2 ARAF LRBA C14orf93 MTMR1 OS9 CCDC22
INF2 DCAF8 SGPL1 PHLPP1 TRPC1 SUPT7L TBC1D5 BHLHE41 PKM RGL2 SETDB1 CFAP45 ERMAP ZNF117 KAT5 ZNF208 TRAF3 OLIG2 ZBED1 RPH3AL CUX1 LINC01565 KMT2A ANP32B KDM5C
MTMR3 SMARCA4 ATMIN PRRC2C ST7 KLHL3 PLCH1 TRAF1 CCNT2 PHF8 TNFRSF9 ABCD4 MAU2 NF1 GFPT2 UBA1 TAF15 RBM10 VPS13C ALDH5A1 SLC38A6 USP3 FKBP10 INSL4 KCTD7
PGRMC2 VOPP1 ZNF764 IPCEF1 BCOR ACADVL SMARCD1 TPK1 SHLD2 YLPM1 METTL9 IRAK1 NCBP3 GOLPH3 PATZ1 CTC1 CHMP7 MED12 NOTCH2 IBTK RPL10L LINC01963 WWP2 ZNF334 PLCL2
CLK2 ADCY6 OSGIN2 SAV1 SLC25A6 CCL15 BTN3A2 POMZP3 SPTBN2 CREBBP ADO OR7E14P LRP2BP SYT17 AKT1 TOPBP1 TNFAIP8 ZNF37BP GABBR1 ACOX3 ENO2 FLII USP21 ARFGAP2 SEC31B
ZNF180 TGFBR3 CHD3 PMF1 SINHCAF ZNF266 HDAC9 PRKDC ADAMTSL4 MEPCE NRIP1 MCM3AP PPRC1 STAT5A KATNBL1 RBM5 AKAP8 GOLGA8A C1orf56 CDK16 TTC19 ALMS1 NPAT MAP4K3 ATRX
PDK3 SDR39U1 PHKB MSL3 ATP9B TYK2 ZNF672 SON VPS13D RALGPS1 TTC28 EPB41L5 TCF12
